# MSH3

Organism: Homo sapiens
Source: Harmonizome dataset CM4AI KOLF21J CRISPRi Gene Perturbation Atlas
Set type: gene perturbation
Association: gene-gene perturbation associations by differential expression of gene A following perturbation of gene B
Measurement: gene expression by RNA-seq

mutS homolog 3. The protein encoded by this gene forms a heterodimer with MSH2 to form MutS beta, part of the post-replicative DNA mismatch repair system. MutS beta initiates mismatch repair by binding to a mismatch and then forming a complex with MutL alpha heterodimer. This gene contains a polymorphic 9 bp tandem repeat sequence in the first exon. The repeat is present 6 times in the reference genome sequence and 3-7 repeats have been reported. Defects in this gene are a cause of susceptibility to endometrial cancer. [provided by RefSeq, Mar 2011] (NCBI Entrez Gene Database, 4437)

Increased expression (217):
HKDC1, BTC, SPHKAP, NUTM2A, RGS22, LRRC55, LY6G5C, PABPC1L2A, EXOC3L1, BEAN1, ANXA1, PPP1R3C, RASSF10, GLIPR1L2, COL5A3, CD5, CIROZ, TNS4, GJA9, RORC, PCSK7, PIGZ, C11orf52, WEE2, MYO1A,
CD27, VXN, SERPINA12, TXNDC8, PPBP, NPPB, DUXB, NIPSNAP3B, GPR52, NYAP2, MYBPHL, LURAP1L, SLFN11, HLF, SCGB3A1, MSC, ASB12, SCNN1G, OPRL1, KCNMB1, FLI1, TNIP3, CXCL1, SFTPB, LILRB5,
LILRB3, EPB42, CAMP, ZFP57, PCDHB8, ADAD2, HES7, CSH2, LMO1, SSMEM1, BSX, ACKR5, CLDN16, CYP21A2, HTRA4, ELOVL3, TAF9B, PDC, CEACAM8, PROZ, DOK7, LTB4R2, MCHR1, ZAR1, EXOC1L,
SMIM45, C20orf204, TMEM238L, SMIM35, EZHIP, TMEM270, VEGFD, SMIM38, CMKLR1, SELL, UGT2B4, SIM2, MSX2, ZBTB16, PCDHA1, PXDNL, ACTL10, LIPJ, OR2A5, MYT1L, RNF113B, CELA2A, C6, C15orf62, LAMA4,
CLEC6A, C4orf50, SDR16C5, LTF, TAS1R1, OPN4, VCX3B, GPR75, GNAT3, OR3A1, OTC, RSPH10B2, BTNL8, OR10R2, LCN1, KLF1, CAGE1, ENTPD8, TSNAXIP1, KCNK3, TMEM132D, CASS4, GBA3, PHOSPHO1, LRRC36,
STAB1, MCIDAS, ITGBL1, CCDC154, RAB29, AGXT2, ANKS4B, GSTA2, NDE1, TMEM31, LHX3, RGS4, FKBP15, C1orf185, BHLHA15, C7orf33, AMN, RBM24, P2RX2, P2RX1, C20orf144, KLK5, CHRNA1, EPHA10, VSTM1,
OCM, GOLGA8J, IL12A, PADI1, SLCO1C1, ITIH2, LAMP3, TMEM132C, NAT16, CYSRT1, FXYD3, PITX2, NLRP11, PANO1, CEACAM21, CDCP2, LRRC31, FLG2, PISD, ALOX15B, HCST, POTEF, MAGED4, MT1H, TAS2R19,
POU5F2, PRDM16, CHRM1, PTGS2, KCNJ15, TEX36, NT5DC2, ASL, RXFP1, TIE1, PDCL2, HMOX2, ZNF783, CTSF, RAPSN, SAMM50, CYP20A1, CTSK, STX1A, LPIN1, TEKT5, ABI1, FABP3, JAGN1, RNF4,
RNF152, TRIP4, SMIM20, TRMT1, TRPT1, SLAIN1, LIMK2, USP39, LPAR4, ATP9B, PSMB9, SNTG1, KRIT1, CDADC1, GPR158, NRARP, ZNF226

Decreased expression (109):
- CDAN1 (codanin 1)
- ADHFE1 (alcohol dehydrogenase iron containing 1)
- SFSWAP (splicing factor SWAP)
- CREG2 (cellular repressor of E1A stimulated genes 2)
- SEMA4F (ssemaphorin 4F)
- SYT15B (synaptotagmin 15B)
- RIPK4 (receptor interacting serine/threonine kinase 4)
- ADAMTSL4 (ADAMTS like 4)
- KCNE2 (potassium voltage-gated channel subfamily E regulatory subunit 2)
- YY2 (YY2 transcription factor)
- B3GNT8 (UDP-GlcNAc:betaGal beta-1,3-N-acetylglucosaminyltransferase 8)
- RRP1B (ribosomal RNA processing 1B)
- CHD5 (chromodomain helicase DNA binding protein 5)
- DNAJA3 (DnaJ heat shock protein family (Hsp40) member A3)
- KISS1R (KISS1 receptor)
- MYL3 (myosin light chain 3)
- RNASE1 (ribonuclease A family member 1, pancreatic)
- PRSS22 (serine protease 22)
- SET (SET nuclear proto-oncogene)
- DHRS3 (dehydrogenase/reductase 3)
- TWIST1 (twist family bHLH transcription factor 1)
- GRM6 (glutamate metabotropic receptor 6)
- ASMT (acetylserotonin O-methyltransferase)
- SLC39A4 (solute carrier family 39 member 4)
- PIRT (phosphoinositide interacting regulator of transient receptor potential channels)
- BLNK (B cell linker)
- GMPS (guanosine monophosphate synthase)
- HBQ1 (hemoglobin subunit theta 1)
- ADGRG1 (adhesion G protein-coupled receptor G1)
- VIT (vitrin)
- ARL5C (ARF like GTPase 5C)
- CPNE8-AS1 (CPNE8 antisense RNA 1)
- KLHL35 (kelch like family member 35)
- PLAAT4 (phospholipase A and acyltransferase 4)
- SSTR1 (somatostatin receptor 1)
- PDRG1 (p53 and DNA damage regulated 1)
- NME8 (NME/NM23 family member 8)
- TGFB3 (transforming growth factor beta 3)
- TAFA3 (TAFA chemokine like family member 3)
- CTXND1 (cortexin domain containing 1)
- EYA4 (EYA transcriptional coactivator and phosphatase 4)
- LKAAEAR1 (LKAAEAR motif containing 1)
- ANKRD55 (ankyrin repeat domain 55)
- TICAM1 (TIR domain containing adaptor molecule 1)
- SULT1C4 (sulfotransferase family 1C member 4)
- CLEC4A (C-type lectin domain family 4 member A)
- DRC1 (dynein regulatory complex subunit 1)
- LGALS14 (galectin 14)
- CDH17 (cadherin 17)
- GPRC6A (G protein-coupled receptor class C group 6 member A)
- AURKC (aurora kinase C)
- ALLC (allantoicase)
- TMEM185B (transmembrane protein 185B)
- IRX5 (iroquois homeobox 5)
- KIF19 (kinesin family member 19)
- SIGLEC10 (sialic acid binding Ig like lectin 10)
- PROX2 (prospero homeobox 2)
- ALG13 (ALG13 UDP-N-acetylglucosaminyltransferase subunit)
- MMP12 (matrix metallopeptidase 12)
- SLC17A8 (solute carrier family 17 member 8)
- MBOAT4 (membrane bound ghrelin O-acyltransferase MBOAT4)
- DHFR (dihydrofolate reductase)
- AP1AR (adaptor related protein complex 1 associated regulatory protein)
- TMTC3 (transmembrane O-mannosyltransferase targeting cadherins 3)
- CHMP7 (charged multivesicular body protein 7)
- KDM3A (lysine demethylase 3A)
- FABP7 (fatty acid binding protein 7)
- IRX2 (iroquois homeobox 2)
- TMEM114 (transmembrane protein 114)
- TCEAL4 (transcription elongation factor A like 4)
- MYL5 (myosin light chain 5)
- AUP1 (AUP1 lipid droplet regulating VLDL assembly factor)
- PYY (peptide YY)
- TRPC3 (transient receptor potential cation channel subfamily C member 3)
- MSH3 (mutS homolog 3)
- ZNF718 (zinc finger protein 718)
- TMEFF2 (transmembrane protein with EGF like and two follistatin like domains 2)
- PROCA1 (protein interacting with cyclin A1)
- INTS6L (integrator complex subunit 6 like)
- ZNG1C (Zn regulated GTPase metalloprotein activator 1C)
- GCNT2 (glucosaminyl (N-acetyl) transferase 2 (I blood group))
- TMPO (thymopoietin)
- FAM171B (family with sequence similarity 171 member B)
- ASXL1 (ASXL transcriptional regulator 1)
- FANCE (FA complementation group E)
- DNAJB9 (DnaJ heat shock protein family (Hsp40) member B9)
- MARCHF6 (membrane associated ring-CH-type finger 6)
- C1QTNF7 (C1q and TNF related 7)
- DNAH6 (dynein axonemal heavy chain 6)
- FCRL5 (Fc receptor like 5)
- TMEM17 (transmembrane protein 17)
- SLC7A14 (solute carrier family 7 member 14)
- TTC9C (tetratricopeptide repeat domain 9C)
- MAEA (macrophage erythroblast attacher, E3 ubiquitin ligase)
- TIGAR (TP53 induced glycolysis regulatory phosphatase)
- MACIR (macrophage immunometabolism regulator)
- PLAG1 (PLAG1 zinc finger)
- NPIPA1 (nuclear pore complex interacting protein family member A1)
- SHCBP1 (SHC binding and spindle associated 1)
- TIMM17A (translocase of inner mitochondrial membrane 17A)
- DDX47 (DEAD-box helicase 47)
- DUSP28 (dual specificity phosphatase 28)
- PTAFR (platelet activating factor receptor)
- GLIPR2 (GLI pathogenesis related 2)
- NKIRAS1 (NFKB inhibitor interacting Ras like 1)
- USH1C (USH1 protein network component harmonin)
- MED15 (mediator complex subunit 15)
- FAM120B (family with sequence similarity 120 member B)
- AEBP1 (AE binding protein 1)
